Organism: Rattus norvegicus
Source: Enrichr library DrugMatrix
Set type: genes differentially expressed in rat or human cells and tissues after a compound
Resource: https://ntp.niehs.nih.gov/drugmatrix/

Up-regulated or higher (320):
Abhd14b, Acaa2, Acad8, Acadl, Acadm, Acadvl, Acox2, Acp2, Acsl4, Acsm2, Adh1c, Adi1, Adipor2, Adtrp, Ahcy, Aif1, Akr1d1, Alad, Amacr, Apcs, Apoa1, Apoa2, Tat, Atp5mc3, Atp5pb,
Atp6ap2, Atp6v1h, Atrn, Babam2, Bola1, Btf3, Bzw1, C18h18orf32, C1qc, C4bpa, C4bpb, C5l1, C9, Calm2, Camk1, Canx, Ccdc47, Ccl6, Cd302, Cd63, Cdc42, Cdv3l1, Cebpa, Cebpd, Cela1,
Cib1, Cldn3, Clec4f, Clk4, Clns1a, Cmpk1, Col18a1, Col4a1, Cope, Cops9, Copz1, Copz2, Cox19, Cp, Cpn1, Cpq, Cpt1a, Csad, Cstb, Ctsf, Ctss, Cxcl11, Cyb5a, Cycs, Cyp2c22,
Cyp2e1, Dcxr, Ddc, Ddx6, Degs1, Dio1, Dmac1, Dmgdh, Uox, Dpys, Dram2, Dsp, Echs1, Eef2, Egfr, Eif2b4, Eif2s1, Eif4ebp1, Enc1, Enpp1, Enpp2, Ephx2, F5, Fabp7, Fam98a,
Farsb, Fcgrt, Fmo1, Fmo5, Ftcd, Furin, Fzd5, G0s2, Gadd45a, Gadd45gip1, Gamt, Gars1, Gc, Gck, Gda, Gemin6, Golga7, Grpel1, Gstm1, Gtf2b, Guk1, H1f0, Hacd2, Hacl1, Hadh,
Hadhb, Hbp1, Herpud1, Hexa, Hmgcr, Hp, Hprt1, HSD3B, Hsd3b7, Hspa8, Hspb8, Hspe1, Iah1, Iars1, Idh3g, Idi1, Ipo7, Itpa, Ivns1abp, Jagn1, Kansl1l, Kansl2, Kdelr1, Klf9, Pnp,
Kynu, Lamtor1, LOC498277, Lrp11, Macroh2a1, Marchf6, Mat1a, Mbl1, Med25, Mpc1, Mpnd, Mpst, Mrfap1, Mrpl15, Mrpl16, Mrpl17, Mrps24, Msl2, Msmo1, Mst1, Mtarc1, Mtarc2, Mtch2, Myadm, Naxe,
Ndufa5, Ndufb10, Ndufb11, Ndufs7, Nedd4, Nedd8, Nipsnap1, Npm1, Nr0b2, Nr1h4, Nr1i2, Nsun2, Nudt7, Nupr1, Osbp, P4hb, Pah, Parl, Pawr, Pbld1, Pdia3, Pdia4, Pemt, Pgam1, Pgrmc1,
Pitpnb, Pkdcc, Plekhf1, Plg, Plpp3, Plrg1, Pmpca, Pmvk, Pnrc2, Polg2, Polr2g, Pon1, Ppp1cc, Ppp1r3c, Prdx4, Psma6, Psmc2, Psmd6, Psme1, Psmg1, Pttg1ip, Rab11a, Rab29, Rack1, Rbp1,
Retsat, RGD1563521, RGD1564906, RGD1565157, Rheb, Rnf10, Rpl10a, Rpl12, Rps19, Rps6, Rraga, Sar1b, Sc5d, Sccpdh, Sdf2l1, Sec11a, Selenof, Selenop, Selenow, Serp1, Serpina10, Serpina11, Serpina3c, Sft2d1, Slc10a1,
Slc17a5, Slc22a7, Slc25a10, Slc25a20, Slc25a33, Slc27a2, Slc2a2, Slc37a4, Slc38a2, Slc3a2, Slc6a13, Slco1a1, Sparc, Spcs3, Spp2, Srm, Stap2, Stat2, Stat3, Stbd1, Stmp1, Stt3b, Sub1, Sult1b1, SULT1C1,
Swi5, Tcp1, Thada, Timm23, Tmed2, Tmed7, Tmem14c, Tmem176a, Tmem256, Tmem50a, Tmem97, Tmem9b, Tob2, Tpp1, Tprg1l, Tram1, Trim28, Trir, Tsku, Tspan12, Ttc1, Tubb4b, Txnip, Tyrobp, Ube2b,
Ube2v2, Ugdh, Unc50, Ung, Urah, Urod, Use1, Usp2, Vdac2, Vnn1, Vps25, Vps29, Wbp2, Wdr12, Xylb, Yipf5, Yme1l1, Zfand6, Zfp189, Zfp354a

Down-regulated or lower (280):
Ldha, Tacr1, Agt, Ephx1, Cfi, Scn4a, Hibadh, Vmp1, RGD1561181, Chst10, Commd5, Gnmt, Tgoln2, Bkgd, Dgat2, Banf1, Avpr1a, Rpl10, Cyp2f4, Akap4, Ei24, Lgals8, Mgat3, Tuba1b, Fbp1,
Mag, Cyp4f6, Tmem150a, Abcc6, Alb, Pcbp1, Etfb, Adra2b, Stard10, Itih4, Slc22a18, Nlgn2, Dnajc3, Ybx1, C3, As3mt, Ndufs2, Eef1b2, Ybx3, Pyroxd2, Bach1, Cth, Rpl32, Gabarap, Esd,
Tmem205, Eef1g, Rpl6, Fgb, Atp5f1a, Cdh1, Tpt1, Prph, Park7, Popdc2, Fth1, Cyp51, Mgst1, Nfe2l2, Fmo3, Sult1a1, F10, Map2k5, Orm1, Asgr2, Gne, Oaf, Osgin1, Ninj1, Hsbp1,
Nptxr, Adhfe1, Tm9sf2, Ugp2, Usp33, Nrep, Ran, Hrg, Pklr, Slc25a30, Slc25a25, Mrpl32, Amfr, Pon2, Glod5, Kcna2, Cyp2c6, Rps5, Mrps35, Tgm2, Rpsa, Ndfip1, Rfc1, Chpt1, Slc7a9,
Lipc, Os9, Rbm8a, Uso1, Hao2, Mrps5, Cyp1a2, Cyp3a23-3a1, Nfib, Sdhd, Prodh2, Akr1c14, Gls2, Uqcrh, Crot, Txn1, Rps8, Comt, Hsd17b12, Ndufv2, Atp5f1c, Serping1, Eif3h, Arhgef19, Rpl39,
Cox7b, Abcb11, Rpl23, Azgp1, Echdc2, Manf, G6pc1, Rnf130, Asgr1, Slpi, Ece1, Prdx1, Mrpl41, Mif, Hspb3, Asic3, Stac3, Fetub, Gstt3, Clpx, Dusp2, Atp5mf, Sdc2, Wfdc2, Vegfa,
Pacc1, Tpsb2, Rpl29, Rps15, Baat, Rrp7a, Hsd17b10, Cd74, Pgap6, Nme2, Hmgn1, Smim14, Pecr, Optn, Cxcl12, Enpp3, Lhfpl3, Luc7l2, Gnpnat1, Gsta2, C8b, Rai14, Ldhal1, Rbm25l1, Grhpr,
Dapk1, Nr1h3, Acp3, Fabp1, Fahd2a, Dstn, Ca3, Hsd17b2, Ebpl, Myd88, Adora3, Gbe1, Acat1, Rps17, Smad5, Dhrs1, Aox1, Zfp36l1, Auh, Rbbp7, Clta, Rps11, Tmem248, Proc, Rnase4,
Perp, Unc5a, Aadat, Serpina3m, Mrpl18, Pxmp2, Adh4, Agxt2, Pabir1, Prkd3, Pigr, Sdf4, Gjb1, Pfdn5, Akr1a1, Katnbl1, Gk, Tln2, Acly, Id2, LOC120101643, Rab5if, Faap24, Cdc50a, Fads1,
Lrp1, Rps3a, Chchd3, Ang, C2, Ptpn11, Sigmar1, Ibsp, Vkorc1, Ndufa3, Apoc1, Eci3, Apoe, Psmd2, Sert1, Tspan31, Upb1, Icam1, Gsta3, Ghdc, Hmga2, Rarres2, Aldh6a1, Cyp3a18, Vtn,
Dhtkd1, Rps20, Depp1, Pts, Cdo1, Abtb2, Mdh2, Glul, Wbp1l, Sdhb, Gsr, Gckr, Fbxw5, LOC120102456, Slco2b1, Rida, Vps51, Kank1, Cltc, Capn15, Slc19a2, Atp5mc1, Ppp4r3a, Fam162a, Khk,
Sult2a1, Irak1, Dpyd, Kmo, Cmbl

Gene set: Rofecoxib-3 mg/kg in Corn Oil-Rat-Liver-0.25d
